CPC014 A549 24H-s1169-10.0
Homo sapiens, Enrichr library LINCS L1000 Chem Pert

Set type: genes differentially expressed after treatment with a drug or compound
Resource: https://clue.io/

Up-regulated or higher (46):
DMWD RAD50 MRFAP1L1 PTPRO ALG12 ABI2 ERG28 BTF3P11 ATAD2 ETV2 ATXN10 CFH ATP6V0E1 HACL2 ICOS SRCAP PRDX4 ATP2B1 CREBBP DPY19L4 KCNMA1 PATJ HSPA1L NOP14-AS1 CNOT6
CNPPD1 AAK1 EHD2 FERMT2 TAOK2 CHD5 FOXI1 GAR1 DNM1L HTR5A TACC2 SERPINE1 TGFBR2 EIF3B ETF1 STRAP KIF22 ATXN2L WSB1 RTN3 PRPH

Down-regulated or lower (79):
DAXX, MYL9, ZNF79, CD47, ASB1, ACTB, CHI3L1, ANKRD36BP2, CDC16, DSG2, GNAS, PIK3C2B, HROB, FERMT2, ZNHIT6, GMIP, STAT5B, GFI1B, SNCA, STX4, LAGE3, NGRN, CAPNS1, GABRA4, COL5A1,
APAF1, ALOX12, SMYD3, BAD, CASP2, OXCT1, ADAM5, AMH, PRKACA, ADAM23, TGFBR2, ZNHIT2, CIAO3, GPR25, MSH6, DEGS1, NPC1, ZNF862, PSME2, ATRX, ASGR1, LRRC15, ALX3, CHD7, CSTF1,
FLJ11292, ZNF821, SH3BP5, FRAT2, EED, ZNF783, AP4S1, ATP6V1D, DUSP3, JMJD6, GRK3, AP3S2, ALAD, ARHGDIB, CES3, KIFBP, CCL18, RFC2, H2AC8, ACOT13, CSNK1E, DFFB, ANKHD1, FOLH1, ATXN7L1,
CD86, KXD1, AURKA, OR7C1
